Organism: Homo sapiens
Source: Harmonizome dataset LINCS L1000 CMAP Signatures of Differentially Expressed Genes for Small Molecules
Set type: small molecule perturbation
Association: gene-small molecule associations by differential expression of gene following small molecule perturbation
Measurement: gene expression by L1000 assay

Increased expression (41):
- CBS (cystathionine beta-synthase)
- GPR143 (G protein-coupled receptor 143)
- SQLE (squalene epoxidase)
- HSPB8 (heat shock protein family B (small) member 8)
- BRD4 (bromodomain containing 4)
- PDGFRA (platelet derived growth factor receptor alpha)
- SST (somatostatin)
- SLC2A10 (solute carrier family 2 member 10)
- FDFT1 (farnesyl-diphosphate farnesyltransferase 1)
- IDI1 (isopentenyl-diphosphate delta isomerase 1)
- MAGED1 (MAGE family member D1)
- AGAP1 (ArfGAP with GTPase domain, ankyrin repeat and PH domain 1)
- SERPINH1 (serpin family H member 1)
- DAPK1 (death associated protein kinase 1)
- GPC3 (glypican 3)
- HSPH1 (heat shock protein family H (Hsp110) member 1)
- AUTS2 (activator of transcription and developmental regulator AUTS2)
- CDH3 (cadherin 3)
- MAP1A (microtubule associated protein 1A)
- DLG5 (discs large MAGUK scaffold protein 5)
- SDC2 (syndecan 2)
- CRYAB (crystallin alpha B)
- ITM2C (integral membrane protein 2C)
- DOK5 (docking protein 5)
- FAM30A (family with sequence similarity 30 member A)
- LITAF (lipopolysaccharide induced TNF factor)
- RGS2 (regulator of G protein signaling 2)
- PIEZO2 (piezo type mechanosensitive ion channel component 2)
- DHCR24 (24-dehydrocholesterol reductase)
- RPL31 (ribosomal protein L31)
- ACSL3 (acyl-CoA synthetase long chain family member 3)
- SLC39A6 (solute carrier family 39 member 6)
- HSPA1A (heat shock protein family A (Hsp70) member 1A)
- HMGCR (3-hydroxy-3-methylglutaryl-CoA reductase)
- MYLK (myosin light chain kinase)
- MSMO1 (methylsterol monooxygenase 1)
- KDELR3 (KDEL endoplasmic reticulum protein retention receptor 3)
- MYH10 (myosin heavy chain 10)
- CFB (complement factor B)
- 1060P11.3
- AURKA (aurora kinase A)

Decreased expression (45):
- ADM (adrenomedullin)
- ADRB2 (adrenoceptor beta 2)
- ANXA3 (annexin A3)
- AXL (AXL receptor tyrosine kinase)
- CCN1 (cellular communication network factor 1)
- CCND1 (cyclin D1)
- CD24 (CD24 molecule)
- CDC25A (cell division cycle 25A)
- CDCP1 (CUB domain containing protein 1)
- COTL1 (coactosin like F-actin binding protein 1)
- DNMBP (dynamin binding protein)
- DUSP4 (dual specificity phosphatase 4)
- DUSP6 (dual specificity phosphatase 6)
- EFHD2 (EF-hand domain family member D2)
- FABP5 (fatty acid binding protein 5)
- FN1 (fibronectin 1)
- FOSL1 (FOS like 1, AP-1 transcription factor subunit)
- FXYD3 (FXYD domain containing ion transport regulator 3)
- GATM (glycine amidinotransferase)
- GINS2 (GINS complex subunit 2)
- HBEGF (heparin binding EGF like growth factor)
- HPCAL1 (hippocalcin like 1)
- IER3 (immediate early response 3)
- IGFBP7 (insulin like growth factor binding protein 7)
- LGALS3 (galectin 3)
- MALL (mal, T cell differentiation protein like)
- MARCKS (myristoylated alanine rich protein kinase C substrate)
- MCM3 (minichromosome maintenance complex component 3)
- MICAL2 (microtubule associated monooxygenase, calponin and LIM domain containing 2)
- PHLDA1 (pleckstrin homology like domain family A member 1)
- PHLDA2 (pleckstrin homology like domain family A member 2)
- PLAC8 (placenta associated 8)
- PLAU (plasminogen activator, urokinase)
- POLE2 (DNA polymerase epsilon 2, accessory subunit)
- PRF1 (perforin 1)
- RAD23B (RAD23 nucleotide excision repair protein B)
- RHOBTB3 (Rho related BTB domain containing 3)
- RRM2 (ribonucleotide reductase regulatory subunit M2)
- SERPINE1 (serpin family E member 1)
- SERPINE2 (serpin family E member 2)
- SLC16A3 (solute carrier family 16 member 3)
- SLC20A1 (solute carrier family 20 member 1)
- SRPX (sushi repeat containing protein X-linked)
- TGFA (transforming growth factor alpha)
- TSPAN7 (tetraspanin 7)

Gene list: BRD-K65182930_NVP-AUY922_MDAMB231_24_h_3.33_um
